Set: PRPF6
Organism: Homo sapiens
Source: Harmonizome dataset CM4AI KOLF21J CRISPRi Gene Perturbation Atlas
Set type: gene perturbation
Association: gene-gene perturbation associations by differential expression of gene A following perturbation of gene B
Measurement: gene expression by RNA-seq
pre-mRNA processing factor 6. The protein encoded by this gene appears to be involved in pre-mRNA splicing, possibly acting as a bridging factor between U5 and U4/U6 snRNPs in formation of the spliceosome. The encoded protein also can bind androgen receptor, providing a link between transcriptional activation and splicing. [provided by RefSeq, Jul 2008] (NCBI Entrez Gene Database, 24148)

Increased expression (115):
ZNF561, WASF3, PIBF1, MUSK, SLC30A8, DRAM2, CLPTM1, DUSP14, MLXIP, RFK, FBXO2, SUSD1, SENP1, APPBP2, NR4A1, INTS7, DIO2, COQ9, CDKN1A, JKAMP, CIC, NUDT4, COQ10A, RNH1, PPM1J,
VAT1L, ZNF529, ZNF528, GPX7, MMUT, PLPBP, RETREG1, YAE1, TMEM178A, MTMR14, TMEM41A, SCG5, ZNF746, PKDCC, PIGS, PIGT, LYRM7, WSCD1, BBS9, RUNX1, TLCD5, FBXL14, DDX25, ZNF428, CIPC,
ZNF621, RHOT2, ANKRD30BL, DAZL, LRRC49, PEF1, PIDD1, TESC, MCCC1, IFI30, GTF2H2, SMARCC2, DOCK1, ZNF114, TSLIG3C, LETMD1, PPCS, GPR141, VPS37A, KCTD9, NAPRT, CCDC167, LOXL1, PTPN3, C5orf34,
RAB39B, ZNF239, PIGK, ASNSD1, ETV3, GABRA3, GOLPH3L, DENND11, ZC3HC1, TIMP2, EPB41L4A, CERS6, RPL27, RPS27A, TGIF2, TMEM131, ARL3, HSD17B12, SUGP1, KSR1, ACER2, TMEM267, COX15, CCDC50, NTM,
RPL15, RHOQ, GPAT4, ASF1A, DVL2, RPS27L, RIMS4, GNG2, KANK2, CD2AP, WDFY2, RAB20, TK1, KIAA1549L, CNOT9

Decreased expression (148):
- CCDC148 (coiled-coil domain containing 148)
- PARP12 (poly(ADP-ribose) polymerase family member 12)
- ZSCAN21 (zinc finger and SCAN domain containing 21)
- TDRD3 (tudor domain containing 3)
- IRS1 (insulin receptor substrate 1)
- MED15 (mediator complex subunit 15)
- KMT2E (lysine methyltransferase 2E (inactive))
- TNFAIP8L2-SCNM1 (TNFAIP8L2-SCNM1 readthrough)
- ANKEF1 (ankyrin repeat and EF-hand domain containing 1)
- DDX41 (DEAD-box helicase 41)
- CD276 (CD276 molecule)
- PGBD1 (piggyBac transposable element derived 1)
- NUDT15 (nudix hydrolase 15)
- NMNAT2 (nicotinamide nucleotide adenylyltransferase 2)
- GRWD1 (glutamate rich WD repeat containing 1)
- NSG1 (neuronal vesicle trafficking associated 1)
- KIF17 (kinesin family member 17)
- NRG1 (neuregulin 1)
- SPARC (secreted protein acidic and cysteine rich)
- KAT2A (lysine acetyltransferase 2A)
- SGCD (sarcoglycan delta)
- ZNF765 (zinc finger protein 765)
- ARSK (arylsulfatase family member K)
- PBX4 (PBX homeobox 4)
- TUBG1 (tubulin gamma 1)
- NUAK1 (NUAK family kinase 1)
- PATZ1 (POZ/BTB and AT hook containing zinc finger 1)
- IDS (iduronate 2-sulfatase)
- PPM1F (protein phosphatase, Mg2+/Mn2+ dependent 1F)
- GINS4 (GINS complex subunit 4)
- MPPED2 (metallophosphoesterase domain containing 2)
- SRGAP3 (SLIT-ROBO Rho GTPase activating protein 3)
- THBS1 (thrombospondin 1)
- SLC48A1 (solute carrier family 48 member 1)
- USP47 (ubiquitin specific peptidase 47)
- COMMD2 (COMM domain containing 2)
- RBL1 (RB transcriptional corepressor like 1)
- SGO2 (shugoshin 2)
- PRKCQ (protein kinase C theta)
- PRKCE (protein kinase C epsilon)
- NR3C1 (nuclear receptor subfamily 3 group C member 1)
- CCDC117 (coiled-coil domain containing 117)
- CRYM (crystallin mu)
- LRFN4 (leucine rich repeat and fibronectin type III domain containing 4)
- ASPHD1 (aspartate beta-hydroxylase domain containing 1)
- KLHL36 (kelch like family member 36)
- TLE3 (TLE family member 3, transcriptional corepressor)
- MAX (MYC associated transcriptional regulator X)
- HMCN1 (hemicentin 1)
- SNAP47 (synaptosome associated protein 47)
- HAPLN3 (hyaluronan and proteoglycan link protein 3)
- CIRSR (corepressor of RBPJ and splicing regulator)
- UBE2Q2 (ubiquitin conjugating enzyme E2 Q2)
- CYFIP2 (cytoplasmic FMR1 interacting protein 2)
- XRCC3 (X-ray repair cross complementing 3)
- RRP7A (ribosomal RNA processing 7 homolog A)
- YBX2 (Y-box binding protein 2)
- ZNF138 (zinc finger protein 138)
- SLC45A4 (solute carrier family 45 member 4)
- FOXN2 (forkhead box N2)
- ADPGK (ADP dependent glucokinase)
- DSC2 (desmocollin 2)
- YDJC (YdjC chitooligosaccharide deacetylase homolog)
- DCAF8 (DDB1 and CUL4 associated factor 8)
- TADA2B (transcriptional adaptor 2B)
- MRPS2 (mitochondrial ribosomal protein S2)
- TMUB2 (transmembrane and ubiquitin like domain containing 2)
- CEP250 (centrosomal protein 250)
- SIPA1L2 (signal induced proliferation associated 1 like 2)
- FAM76A (family with sequence similarity 76 member A)
- TSLIG2 (tRNA splicing ligase complex subunit 2)
- HSPBP1 (HSPA (Hsp70) binding protein 1)
- NEK4 (NIMA related kinase 4)
- TTYH2 (tweety family member 2)
- ABHD2 (abhydrolase domain containing 2, acylglycerol lipase)
- AKAP11 (A-kinase anchoring protein 11)
- PAQR3 (progestin and adipoQ receptor family member 3)
- ETS1 (ETS proto-oncogene 1, transcription factor)
- IRF2BP2 (interferon regulatory factor 2 binding protein 2)
- MAN2B1 (mannosidase alpha class 2B member 1)
- CHCHD4 (coiled-coil-helix-coiled-coil-helix domain containing 4)
- ITGA7 (integrin subunit alpha 7)
- RUSC2 (RUN and SH3 domain containing 2)
- HIPK2 (homeodomain interacting protein kinase 2)
- ANKRD54 (ankyrin repeat domain 54)
- EFHC1 (EF-hand domain containing 1)
- CTSA (cathepsin A)
- TMEM259 (transmembrane protein 259)
- PRPF6 (pre-mRNA processing factor 6)
- VAV3 (vav guanine nucleotide exchange factor 3)
- ZCCHC9 (zinc finger CCHC-type containing 9)
- HELLS (helicase, lymphoid specific)
- CRY1 (cryptochrome circadian regulator 1)
- CEP104 (centrosomal protein 104)
- BBOX1 (gamma-butyrobetaine hydroxylase 1)
- GIGYF1 (GRB10 interacting GYF protein 1)
- BECN1 (beclin 1)
- ZIC5 (Zic family zinc finger 5)
- RRP12 (ribosomal RNA processing 12 homolog)
- GPAM (glycerol-3-phosphate acyltransferase, mitochondrial)
- MGAT4B (alpha-1,3-mannosyl-glycoprotein 4-beta-N-acetylglucosaminyltransferase B)
- ADAM19 (ADAM metallopeptidase domain 19)
- CDS2 (CDP-diacylglycerol synthase 2)
- PAXIP1 (PAX interacting protein 1)
- PSRC1 (proline and serine rich coiled-coil 1)
- TYRO3 (TYRO3 protein tyrosine kinase)
- INTU (inturned planar cell polarity protein)
- TIMM29 (translocase of inner mitochondrial membrane 29)
- NEK11 (NIMA related kinase 11)
- GALNT10 (polypeptide N-acetylgalactosaminyltransferase 10)
- FAM161A (FAM161 centrosomal protein A)
- KIF13B (kinesin family member 13B)
- ARHGAP19 (Rho GTPase activating protein 19)
- SLC12A2 (solute carrier family 12 member 2)
- OOEP (oocyte expressed protein)
- ZNF134 (zinc finger protein 134)
- EXOG (exo/endonuclease G)
- PPRC1 (PPARG related coactivator 1)
- MAD2L2 (mitotic arrest deficient 2 like 2)
- CNNM2 (cyclin and CBS domain divalent metal cation transport mediator 2)
- EML2 (EMAP like 2)
- LRRC42 (leucine rich repeat containing 42)
- SNAPC3 (small nuclear RNA activating complex polypeptide 3)
- KLHL24 (kelch like family member 24)
- RPN1 (ribophorin I)
- FER (FER tyrosine kinase)
- MYO9B (myosin IXB)
- HEXD (hexosaminidase D)
- MINK1 (misshapen like kinase 1)
- MRPL48 (mitochondrial ribosomal protein L48)
- MYCN (MYCN proto-oncogene, bHLH transcription factor)
- VAC14 (VAC14 component of PIKFYVE complex)
- MX2 (MX dynamin like GTPase 2)
- USP51 (ubiquitin specific peptidase 51)
- TAFA4 (TAFA chemokine like family member 4)
- UFC1 (ubiquitin-fold modifier conjugating enzyme 1)
- GGNBP2 (gametogenetin binding protein 2)
- YARS2 (tyrosyl-tRNA synthetase 2)
- SPINK8 (serine peptidase inhibitor Kazal type 8 (putative))
- GSKIP (GSK3B interacting protein)
- DCC (DCC netrin 1 receptor)
- JMY (junction mediating and regulatory protein, p53 cofactor)
- CBLC (Cbl proto-oncogene C)
- RBFOX3 (RNA binding fox-1 homolog 3)
- ATP1B2 (ATPase Na+/K+ transporting subunit beta 2)
- MTERF2 (mitochondrial transcription termination factor 2)
- STRN4 (striatin 4)
- SETDB1 (SET domain bifurcated histone lysine methyltransferase 1)
